Gene list: Hydroxyurea_KATO III
Species: Homo sapiens
Database: Harmonizome dataset Tahoe Therapeutics Tahoe 100M Perturbation Atlas
Description: Hydroxyurea perturbation in KATO III cell line (Tahoe Therapeutics)
Set type: drug perturbation
Association: gene-drug perturbation associations by differential expression of gene following drug perturbation
Measurement: gene expression by RNA-seq

Increased expression (100):
- GOLGA4 (golgin A4)
- FNDC3B (fibronectin type III domain containing 3B)
- AKAP9 (A-kinase anchoring protein 9)
- MBNL2 (muscleblind like splicing regulator 2)
- ZCCHC7 (zinc finger CCHC-type containing 7)
- GARS1 (glycyl-tRNA synthetase 1)
- ZFAND3 (zinc finger AN1-type containing 3)
- ZNF292 (zinc finger protein 292)
- GFPT1 (glutamine--fructose-6-phosphate transaminase 1)
- HM13 (histocompatibility minor 13)
- COG5 (component of oligomeric golgi complex 5)
- VEGFA (vascular endothelial growth factor A)
- P4HB (prolyl 4-hydroxylase subunit beta)
- SEC31A (SEC31 homolog A, COPII component)
- BIRC6 (baculoviral IAP repeat containing 6)
- ARHGAP32 (Rho GTPase activating protein 32)
- IARS1 (isoleucyl-tRNA synthetase 1)
- CDK13 (cyclin dependent kinase 13)
- ESRP1 (epithelial splicing regulatory protein 1)
- ATXN1 (ataxin 1)
- CTNNB1 (catenin beta 1)
- HYOU1 (hypoxia up-regulated 1)
- KMT2C (lysine methyltransferase 2C)
- PGM3 (phosphoglucomutase 3)
- FAM13A (family with sequence similarity 13 member A)
- HMGA1 (high mobility group AT-hook 1)
- ITCH (itchy E3 ubiquitin protein ligase)
- KMT2E (lysine methyltransferase 2E (inactive))
- SETD5 (SET domain containing 5)
- MBNL1 (muscleblind like splicing regulator 1)
- SNX13 (sorting nexin 13)
- TRAM1 (translocation associated membrane protein 1)
- RAB6A (RAB6A, member RAS oncogene family)
- SRP54 (signal recognition particle 54)
- SSR1 (signal sequence receptor subunit 1)
- VMP1 (vacuole membrane protein 1)
- NBAS (NBAS subunit of NRZ tethering complex)
- MINDY2 (MINDY lysine 48 deubiquitinase 2)
- ARHGEF12 (Rho guanine nucleotide exchange factor 12)
- TRIM2 (tripartite motif containing 2)
- TNKS (tankyrase)
- KLHL29 (kelch like family member 29)
- MON2 (MON2 regulator of endosome-to-Golgi trafficking)
- KDM2A (lysine demethylase 2A)
- HELZ (helicase with zinc finger)
- PTEN (phosphatase and tensin homolog)
- SLC7A11 (solute carrier family 7 member 11)
- MAP3K13 (mitogen-activated protein kinase kinase kinase 13)
- ARCN1 (archain 1 coat protein complex I subunit delta)
- AVL9 (AVL9 cell migration associated)
- EXT1 (exostosin glycosyltransferase 1)
- SERP1 (stress associated endoplasmic reticulum protein 1)
- PICALM (phosphatidylinositol binding clathrin assembly protein)
- NFE2L1 (NFE2 like bZIP transcription factor 1)
- CALU (calumenin)
- AKAP13 (A-kinase anchoring protein 13)
- MKRN1 (makorin ring finger protein 1)
- PNPLA8 (patatin like domain 8, phospholipase A2)
- DSCAM (DS cell adhesion molecule)
- MORF4L2 (mortality factor 4 like 2)
- ESYT2 (extended synaptotagmin 2)
- ANKRD17 (ankyrin repeat domain 17)
- TAF1D (TATA-box binding protein associated factor, RNA polymerase I subunit D)
- SND1 (staphylococcal nuclease and tudor domain containing 1)
- FNDC3A (fibronectin type III domain containing 3A)
- CDK19 (cyclin dependent kinase 19)
- RABGEF1 (RAB guanine nucleotide exchange factor 1)
- RNF145 (ring finger protein 145)
- SEC24D (SEC24 homolog D, COPII component)
- UMAD1 (UBAP1-MVB12-associated (UMA) domain containing 1)
- LPP (LIM domain containing preferred translocation partner in lipoma)
- TTC3 (tetratricopeptide repeat domain 3)
- PIBF1 (progesterone immunomodulatory binding factor 1)
- EPB41 (erythrocyte membrane protein band 4.1)
- PHC3 (polyhomeotic homolog 3)
- TMF1 (TATA element modulatory factor 1)
- NDRG1 (N-myc downstream regulated 1)
- RBM39 (RNA binding motif protein 39)
- SPAG9 (sperm associated antigen 9)
- SAMD12 (sterile alpha motif domain containing 12)
- PABPC1 (poly(A) binding protein cytoplasmic 1)
- AGAP1 (ArfGAP with GTPase domain, ankyrin repeat and PH domain 1)
- ERRFI1 (ERBB receptor feedback inhibitor 1)
- LUC7L3 (LUC7 like 3 pre-mRNA splicing factor)
- AHR (aryl hydrocarbon receptor)
- RSBN1L (round spermatid basic protein 1 like)
- KDM6A (lysine demethylase 6A)
- UBE4A (ubiquitination factor E4A)
- USP9X (ubiquitin specific peptidase 9 X-linked)
- FAM135A (family with sequence similarity 135 member A)
- ALPK1 (alpha kinase 1)
- FGD4 (FYVE, RhoGEF and PH domain containing 4)
- SLCO1B3 (solute carrier organic anion transporter family member 1B3)
- IGF2BP2 (insulin like growth factor 2 mRNA binding protein 2)
- TXNRD1 (thioredoxin reductase 1)
- TNFRSF10B (TNF receptor superfamily member 10b)
- DNAJC3 (DnaJ heat shock protein family (Hsp40) member C3)
- N4BP2L2 (NEDD4 binding protein 2 like 2)
- SCFD1 (sec1 family domain containing 1)
- UBA6 (ubiquitin like modifier activating enzyme 6)

Decreased expression (100):
- TMSB10 (thymosin beta 10)
- TPT1 (tumor protein, translationally-controlled 1)
- RPL35A (ribosomal protein L35a)
- PTMA (prothymosin alpha)
- HSP90AA1 (heat shock protein 90 alpha family class A member 1)
- GAPDH (glyceraldehyde-3-phosphate dehydrogenase)
- HSP90B1 (heat shock protein 90 beta family member 1)
- RPS19 (ribosomal protein S19)
- EMP1 (epithelial membrane protein 1)
- CEACAM6 (CEA cell adhesion molecule 6)
- EZR (ezrin)
- KRT18 (keratin 18)
- EPCAM (epithelial cell adhesion molecule)
- IFI27 (interferon alpha inducible protein 27)
- LOC102724023 (glutamine amidotransferase class 1 domain containing 3B)
- IFI6 (interferon alpha inducible protein 6)
- ASPH (aspartate beta-hydroxylase)
- RPL23 (ribosomal protein L23)
- S100A10 (S100 calcium binding protein A10)
- ATP1B1 (ATPase Na+/K+ transporting subunit beta 1)
- ACTG1 (actin gamma 1)
- RPLP1 (ribosomal protein lateral stalk subunit P1)
- LMO7 (LIM domain 7)
- B2M (beta-2-microglobulin)
- TM4SF1 (transmembrane 4 L six family member 1)
- YWHAB (tyrosine 3-monooxygenase/tryptophan 5-monooxygenase activation protein beta)
- LOC112694756 (uncharaterized LOC112694756)
- POTEF (POTE ankyrin domain family member F)
- GMDS (GDP-mannose 4,6-dehydratase)
- CALM2 (calmodulin 2)
- LCN2 (lipocalin 2)
- ATF5 (activating transcription factor 5)
- S100A9 (S100 calcium binding protein A9)
- RPS21 (ribosomal protein S21)
- S100A6 (S100 calcium binding protein A6)
- RPS24 (ribosomal protein S24)
- HLA-C (major histocompatibility complex, class I, C)
- ACTN4 (actinin alpha 4)
- KRT8 (keratin 8)
- RPL34 (ribosomal protein L34)
- LAMA4 (laminin subunit alpha 4)
- IFITM3 (interferon induced transmembrane protein 3)
- SEC61G (SEC61 translocon subunit gamma)
- HLA-E (major histocompatibility complex, class I, E)
- HNRNPA2B1 (heterogeneous nuclear ribonucleoprotein A2/B1)
- TMSB4X (thymosin beta 4 X-linked)
- HLA-A (major histocompatibility complex, class I, A)
- PGK1 (phosphoglycerate kinase 1)
- KPNB1 (karyopherin subunit beta 1)
- UBB (ubiquitin B)
- ITGA6 (integrin subunit alpha 6)
- HMGB1 (high mobility group box 1)
- S100A11 (S100 calcium binding protein A11)
- LMNA (lamin A/C)
- AGR2 (anterior gradient 2, protein disulphide isomerase family member)
- PPDPF (pancreatic progenitor cell differentiation and proliferation factor)
- IER3 (immediate early response 3)
- EGR1 (early growth response 1)
- CD55 (CD55 molecule (Cromer blood group))
- MYL12B (myosin light chain 12B)
- NUCKS1 (nuclear casein kinase and cyclin dependent kinase substrate 1)
- H1-0 (H1.0 linker histone)
- RPL38 (ribosomal protein L38)
- CALM1 (calmodulin 1)
- FTL (ferritin light chain)
- SCD (stearoyl-CoA desaturase)
- DEK (DEK proto-oncogene)
- AHNAK (AHNAK nucleoprotein)
- TUBB4B (tubulin beta 4B class IVb)
- SOX4 (SRY-box transcription factor 4)
- DDX5 (DEAD-box helicase 5)
- RPL12 (ribosomal protein L12)
- MYO1E (myosin IE)
- RRBP1 (ribosome binding protein 1)
- PARP14 (poly(ADP-ribose) polymerase family member 14)
- CALR (calreticulin)
- MYL12A (myosin light chain 12A)
- ARPC1B (actin related protein 2/3 complex subunit 1B)
- H3-3B (H3.3 histone B)
- COXFA4 (cytochrome c oxidase associated subunit FA4)
- AREG (amphiregulin)
- STAT1 (signal transducer and activator of transcription 1)
- PKM (pyruvate kinase M1/2)
- HLA-B (major histocompatibility complex, class I, B)
- SERPINB1 (serpin family B member 1)
- MT2A (metallothionein 2A)
- RPL11 (ribosomal protein L11)
- RRM2 (ribonucleotide reductase regulatory subunit M2)
- COTL1 (coactosin like F-actin binding protein 1)
- CCND1 (cyclin D1)
- KLF6 (KLF transcription factor 6)
- TUBA1B (tubulin alpha 1b)
- KRT7 (keratin 7)
- RPS14 (ribosomal protein S14)
- GNAS (GNAS complex locus)
- SP100 (SP100 nuclear body protein)
- ATP1B3 (ATPase Na+/K+ transporting subunit beta 3)
- HNRNPH1 (heterogeneous nuclear ribonucleoprotein H1)
- FOS (Fos proto-oncogene, AP-1 transcription factor subunit)
- EDN1 (endothelin 1)
